Sarm1 KO mouse GSE44331 sample 439
Mus musculus, Enrichr library Gene Perturbations from GEO

Study: GSE44331
Set type: genes differentially expressed after knockdown, knockout, mutation or overexpression of the named gene
Resource: http://www.ncbi.nlm.nih.gov/geo/

Up-regulated or higher (258):
2810037O22Rik, 5031426D15Rik, 9630010G10Rik, A930035E12RIK, Acbd5, Adcy1, Adcy2, Alcam, Ap3s1, Appl2, Arhgap5, Armcx1, Atp2b1, Basp1, Bcan, Bex1, Bex2, Bhlhb9, Bhlhe22, C1qbp, Caly, Camk2n1, Camk2n2, Camkv, Cbx6,
Ccni, Cd59a, Celf4, Cfdp1, Cga, Chmp2a, Chst1, Clk1, Cltc, Cnksr2, Cog7, Cox7a2, Cox8a, Coxfa4, Cplx2, Cpne6, Csde1, Ctbp2, Ctnna2, Cyc1, Dbi, Dmxl1, Dpysl2, Dusp1, Dync1i1,
Dynll1, Dynlrb1, Dynlt1a, Eeig2, Eid1, Eif3f, Evi5, Fabp5, Fabp7, Fam171b, Fam81a, Fkbp3, Fos, Frrs1l, Gabarap, Gabra2, Gabra5, Gabrb2, Gh, Gm10268, Gm10709, Gm14326, Gm14419, Gm16374, Gm3579,
Gm4076, Gm5526, Gm5643, Gm6788, Gnal, Gng3, Gpm6a, Gprasp1, Gria1, Gria2, Gria3, Grm3, Grm5, Gsk3a, Gstm5, Gstp1, Hba-a2, Hcfc1r1, Hexb, Higd2a, Hint1, Hnrnpul1, Hopx, Hsp90ab1, Hspa8,
Htr2c, Igfbp5, Itm2a, Itm2b, Itm2c, Jph4, Kcnmb4, Kctd16, Klc1, Ldhb, Ldlrad3, Lmo3, LOC100048552, LOC630855, Luc7l3, Fez1, Malat1, Marcks, Meg3, Mfge8, Morf4l1, Morf4l1-ps1, Morf4l2, Pfn2, Mrpl20,
Myl6, Naca, Nap1l1, Nap1l5, Nbea, Ncdn, Nckap1, Ncor1, Ndufa12, Ndufa13, Ndufa6, Ndufb4c, Nedd4, Nefm, Neurod1, Nnt, Nop10, Cnp, Nr2f1, Nr4a1, Nrgn, Nrxn1, Nsmf, Oxct1, Pbx3,
Pcnp, Pcp4, Pdhb, Pdxp, Pea15a, Peg3, Pgrmc1, Phldb1, Phyhipl, Pik3cd, Pink1, Pitpnm1, Pla2g7, Plpp3, Plppr4, Pltp, Ccn3, Pmch, Pnma8b, Polr2i, Polr2k, Pomc, Ppia, Ppib, Ppp1cb,
Ppp2r2c, Prl, Prnp, Psd2, Ptgds, Ptma, Ptn, R3hdm1, Rida, Rims1, Rnf227, Romo1, Rpl10a, Rpl11, Rpl13, Rpl13a, Rpl17-ps9, Rpl21, Rpl27a, Rpl28, Rpl3, Rpl37rt, Rpl9, Rplp1, Rps11,
Rps15a, Rps18-ps6, Rps23, Rps27a, Rps29, Rps3a1, Rps5, Rtn1, Sar1b, Scg5, Scn2a, Sem1, Septin3, Sfr1, Slc24a3, Gda, Slc25a3, Slco1c1, Smim10l1, Snhg11, Snhg8, Sos2, Sowaha, Sox2, Sptan1,
Srrm2, Stmn1, Syt4, Tab2, Taf9-ps, Tceal3, Tceal9, Me1, Tcl1b3, Tma7, Tmem14a, Tmem181b-ps, Tshz1, Tuba1a, Tubb5, Ubb-ps, Ube2e1, Uba52, Ubp1, Ubqln2, Ubxn4, Ufc1, Uqcrb, Vdac3, Vti1b,
Wdfy1, Xaf1, Zc3h15, Zcchc12, Zfas1, Zfp445, Zfp931, Zic2

Down-regulated or lower (342):
1200015M12Rik 2610002J23Rik 3930401B19Rik 9630041G16Rik Actg1 Aldh1a1 Amph Ank Ap1s1 Ap2m1 Arhgef4 Arpp19 Asah1 Atp1b1 Atp1b3 Atp2a2 Atp5f1a Atp5f1b Atp5pf Atp6ap2 Atp6v0c Atp6v0e Atp6v0e2 Atp6v1b2 Atp6v1c1
AW046287 Azin1 B2m BC005537 Bmpr2 Bpnt2 C78339 Hpca Calm2 Caln1 Capza2 Ccl12 Cct6a Cd52 Cd81 Cd9 Cdkn1a Chga Chgb Ciao1 Ckb Clic4 Cmip Cnn3 Cops9
Cox5a Cox6a1 Cox6c Cpeb4 Cse1l Csrp1 Cstb Ctnnb1 Ctss Cxcl10 Dcp2 Ddx3x Dhx15 Dmxl2 Dner Dock9 Dstn Dusp14 Dync1h1 Dync1li2 Dynll2 E430024C06RIK Eef1a1 Eef1g Efhd2
Efr3a Egr1 Egr3 Eif1 Eif2s3y Eif3g Eif4a1 Eif4a2 Eif5a Elmod1 Emc3 Enc1 Eno1b Enpp2 Ensa Epas1 Erdr1x Ero1a Exph5 Fam168b Fau Fbxo9 Fem1b Fmnl2 G3bp2
G530011O06Rik Gad1 Gars1 Gbp10 Gbp2 Gbp3 Gbp7 Gdi2 Gdpd1 Ghitm Gjb6 Glod4 Glul Gm13363 GM19558 Gm5805 Gm8225 Gm9790 Gosr1 Got1 Grsf1 Gvin1 Gzma Gzmb H2-L
H2-T11-ps H3f3b Hbegf Hmgcs1 Hmgn3 Hnrnpa3 Hnrnph2 Homer1 Hpcal4 Hspa5 Hspd1 Hsph1 Htra1 Id2 Ifi205 Ifi211 Ifi27l2a Ifi47 Ifih1 Ifit1 Ifit1bl1 Ifit2 Ifit3 Ifitm3 Ifrd1
Igtp Iigp1 Il33 Iqschfp Irf1 Irgm1 Irgm2 Isg15 Itfg1 Itpr1 Itprid2 Jun Kcna1 Kcnab1 Kcnk1 Kctd12 Kifbp Klf9 Klhl2 Lamp2 Lamtor3 Laptm4a Lcn2 Ldha Lgmn
LHFP Lilrb4a Lrp11 Lrrc58 Lsm7 Ly6a Ly6c1 Lynx1 Mat2b Mdh2 Mgp Mndal Mobp Mrps34 Ms4a4c Mt1 Mt2 Mtmr6 Myl12b Nap1l3 Ndfip1 Ndufa9 Ndufc1 Ndufs1 Ndufs2
Ndufv2 Nefh Nme1 Noct Nptx1 Nr1d2 Nrn1 Nrsn1 Nt5dc3 Oas1a Ociad1 Ociad2 Odc1 P4htm Pabpc1 Pam Pcbp1 Pde2a Pdp1 Penk Pfkm Pgk1 Phf11d Pisd-ps1 Pisd-ps3
Pkia Plac8 Plekhb1 Pnp Ppm1e Ppm1h Ppp1r3c Ppp2ca Prdx5 Prkaca Prkce Prxl2b Psmb10 Psmb4 Psmc2 Psmc3 Ptp4a1 Ptp4a2 Qdpr Rab3a Rab5a Rab6a Rap1b Rap1gap2 Rapgef5
Rbp1 Rcan2 Rgs2 Rheb Rnf115 Rnf167 Rnf187 Rnf34 Rnf5 Rnf7 Rpl18a Rpl22 Rpl36 Rpl36al Rpl36a Rpl38 Rpl39-ps1 Rpl4 Rpl6 Rpl7 Rplp0 Rps14 Rps21 Rraga Rrs1 Rsad2
Rtp4 Samd9l Saraf Scamp1 Scg2 Scg3 Sdc4 Selenok Sh3bgrl3 Sh3gl2 Shisa5 Skil Slc12a5 Slc25a46 Slc2a1 Slc2a13 Slc30a9 Slc4a10 Slfn4 Smim48 Snap47 Snap91 Snx17 Socs3 Srgn
Srp54a Srp72 Srp9 Srsf5 Stat1 Strip2 Stum Sucla2 Suclg1 Sult4a1 Sumo1 Sv2b Syf2 Synj1 Tgtp1 Timm13 Timm17a Tkt Tmem267 Tmsb4x Tmx2 Trf Trim30a Trnp1 Tsc22d3
Ttr Uba2 Ubc Ube2d3 Uqcrc2 Uqcrh Usp18 Vamp2 Vdac1 Vdac2 Vgf Vim Wdr7 Wfs1 Wipf3 Zic1
